Organism: Rattus norvegicus
Source: Enrichr library DrugMatrix
Set type: genes differentially expressed in rat or human cells and tissues after a compound
Resource: https://ntp.niehs.nih.gov/drugmatrix/

Up-regulated or higher (317):
Pmp22, Slc35b3, Snrpel1, Thada, Slc22a12, Ankrd13c, Usp21, Slc4a4, Ywhah, Tmem150a, Atp6v1c1, H1f0, G0s2, Pxmp4, Paxx, Cth, Usp5, Lrpap1, Ndufb10, Pck1, Timm23, Cdv3l1, Msl2, Cdo1, C13h1orf115,
Guk1, Snw1, Kti12, Vnn1, Dsp, Stt3b, Chst10, Sert1, Ptcd3, Slc25a30, Gclm, Ndufb8, Sf3b2, Inhbe, Unc50, Rpl6, Kmt2b, Sostdc1, Araf, Hddc3, RGD1561181, Lage3, Sptbn1, Hk1, Acsl1,
Ivns1abp, Pyroxd2, Casr, Serp1, Tjp1, Ssna1, Plpp6, Ibsp, Pnpla2, Smagp, Cd63, Slco1a1, RGD1564906, Gadd45a, Kcna2, Rheb, Ehhadh, Slc7a7, Adtrp, Pgam1, Stradb, Prpsap2, Plpp3, Timm8a1, Parl,
Osgin1, Rnf128, Fbln5, Zfp36l2, Atp5mc2, Slc22a19, Thap3, Lrp2, Dynll1, Mtarc2, Tmt1a, Crym, Src, Gstp1, Bhlhe41, Bkgd, Csde1, C1qbp, Fhl1, Tspan12, Mrfap1, Ephx1, Cox5a, Slc12a2, Tmbim6,
Gatm, Npm1, Glod5, Fcf1, Scn4a, Snx3, Adi1, Ndufb11, Col4a1, Wls, Gclc, Shmt2, Tpt1, Dst, Vps25, Ppp2r1b, Vdac2, Rraga, Slc25a3, Arf4, Med1, Nherf1, Marchf6, Manba, Pdia3,
Hmga2, Zfp36, Skap2, Hp1bp3, Sephs2, Pum2, Minpp1, Acadm, Tpd52l2, Kcnt1, Aif1, Cpq, Akr1b1, Uqcrc2, Clcn1, Nptxr, Ankrd46, Pcmtd2, Cpt1a, Retsat, Txnip, Vps51, Acaa1b, Ldha, Slc25a20,
Prkra, Tmem50a, Hspa2, Rnf5, Perp, Cdk5, Echs1, Ermp1, Rps5, Hspa8, Smad5, Gnai1, Hadh, Epcam, Slc37a4, Nedd8, Dhtkd1, Palm2akap2, Swi5, Nat8f3, Calm2, Dio1, Maf, Cdkn2c, Pttg1ip,
Popdc2, Galnt11, Coa5, Golga7, Baz1b, Sdcbp, Rack1, LOC103690178, Psmd6, Akr7a3, Hand1, Taf4, Myadm, Smim8, Srsf5, Prdx1, Psmc5, Gstm1, Mmp2, Anapc2, Klc4, Npc2, Lrpprc, Tfg, Ghdc,
Ppm1b, Nr1h4, Agrn, Clybl, Atp1b1, Lsm5, Slc22a5, Mrps33, Nfe2l2, Pabir1, Pbld1, Ppfia4, Mllt6, Slc29a3, Nlgn2, Usp2, Prps1, Sub1, Dusp7, Eif3h, Id3, Ppargc1a, Acsl4, Txn1, Hibadh,
Rai14, Cdc42, Capn15, Eps8, Copa, Slc25a25, Slc27a2, Cav1, Rere, Cnpy3, Ndel1, Sec31a, Tpm2, Idh3g, Acox1, Uty, Cubn, Ubald1, Sec23b, Ubr5, Mgat3, Mbtps1, Slc13a2, Grn, Wbp2,
Alad, Ranbp1, Mpc1, Ppp1cc, Tle5, Btbd1, Acsm2, Il33, Tmlhe, Larp4b, Lypla2, Prkar2a, Nedd4, Pccb, Glmp, Pecr, Tmed9, Papss1, Mrps30, Fmo1, Prdx2, Sod1, Selenop, Slc25a45, Psma6,
Slc17a5, Eln, Slain2, Atp6ap2, Tacr1, Dlat, Rbp1, C17h6orf62-ps1, Ltbp4, P4hb, Gsr, Rdh16, Slc3a1, Smc3, C1h11orf58, Tspan3, Id1, Tram1, Hao2, Jade1, Fcgrt, Ugdh, Adora3, Odc1, Hrg,
Pnrc1, Tubb4b, Ces1c, Clns1a, Atp5mc3, Kynu, Rhoc, Slc3a2, Gstt3, Cyp4a8, Rps19, Herpud1, Canx, Gask1b, Rmnd5a, Tent4b, Banf1

Down-regulated or lower (283):
Aadat, Abcb10, Acadl, Acat1, Acly, Acss2, Acta2, Acy1, Acyp1, Aifm1, Akr1a1, Aldh6a1, Amfr, Anapc11, Anpep, Apoo, Aspa, Atp5f1a, Atp5f1c, Atp5mc1, Atp5mf, Atp5po, Atp6v0e2, Atp6v1h, Bckdhb,
Bex3, Bnip3l, Bri3, Brk1, Bsg, Btf3, C5h1orf210, Calb1, Calml4, Ccn2, Cct2, Cdc50a, Cela1, Chchd3, Chpt1, Ciao2a, Cisd1, Clta, Cmbl, Cmtr1, Cope, Coprs, Cops2, Cotl1, Cox7a2l,
Cox7b, Crat, Crb3, Cryz, Cstb, Cxcl12, Cyb5a, Cyp2e1, Dao, Defb1, Dnttip2, Dpp4, Dpp7, Dus1l, Echdc2, Eci3, Eef1b2, Eef2, Egf, Ehd1, Eif2s1, Eif2s2, Eif3g, Emc3, Etfb,
Ethe1, Ezr, Fahd2a, Fam120a, Fam20c, Fbl, Fbp1, Fbxo22, Fbxw5, Fibp, Fuca1, Fxyd2, Gabarap, Gatad1, Gbe1, Gc, Ggh, Gk, Glb1, Glrx3, Glul, Gpx3, Grhpr, Gsta2, Haao,
Hmgb1, Hsd11b2, Hspe1, Htra1, Hypk, Iah1, Id2, Immt, Ino80c, Itm2c, Ivd, Jagn1, Kdelr1, Khk, Kiaa1191, Klf9, Pnp, Krt7, Lactb2, Lamb1, Lamp1, Lamp2, Lamtor1, Lamtor2, Ldhb,
Ldhd, LOC690109, Lypla1, Lyz2, Macrod1, Manbal, Map4k3, Mbd3, Mgst1, Micos10, Mif, Mlycd, Mpp1, Mrpl15, Mrpl28, Mrpl53, Mrps16, Mrps24, Mrps28, Mrps35, Mrps5, Mrps7, Msrb1, Mtch2, Mtx2,
Nap1l4, Naxd, Ncbp1, Ndfip1, Ndrg1, Ndufa10l1, Ndufa5, Ndufb7, Ndufs2, Ndufv2, Ninj1, Nit1, Nme2, Nnt, Nop10, Nop53, Nrep, Nudt4, Pacc1, Pah, Park7, Pdcd6, Pdcd6ip, Pfdn5, Pgap6,
Pitpnb, Plac8, Prelid1, Prodh2, Prph, Prxl2b, Psat1, Psmb3, Psmb4, Psph, PTHR1, Pts, Pxmp2, Rab11b, Rab17, Rab29, Rab5if, Ran, Rap1gap, Rbbp7, Rbis, Rbm8a, Ren, Rida, Rin2,
Rpl10, Rpl10a, Rpl12, Rpl21, Rpl23, Rpl29, Rpl32, Rpl35a, Rpl39, Rps10, Rps11, Rps17, Rps20, Rps3a, Rps6, Rps7-ps20, Rps8, Rpsa, RT1-Da, Rtcb, Rtl8a, Samm50, Scnm1, Sdhb, Sdhd,
Selenoh, Sephs1, Septin2, Septin4, Sertad1, Sesn1, Slc19a1, Slc22a1, Slc22a18, Slc22a2, Slc2a5, Slc6a18, Snapin, Snrpb, Snx2, Snx5, Son, Sorbs1, Sparc, Spp2, Stmn1, Stmp1, Sult1c2a, Sumo3, Supt16h,
Tagln2, Tff3, Tfrc, Tgoln2, Timm10, Tm9sf2, Tmed10, Tmed2, Tmem126a, Tmem223, Tmpo, Tnfsf12, Tns1, Tollip, Tomm20, Tpcn1, Trim35, Tst, Ube2r2, Ubl3, UGT1A6, Umod, Uqcc2, Uqcrh, Uso1,
Vkorc1, Washc3, Wdr1, Wdr12, Wfdc2, Xylb, Ybx1, Zfand6

Gene list: Gemfibrozil-700 mg/kg in Corn Oil-Rat-Kidney-1d
